Malignant Melanoma C0025202 human GSE4587 sample 326
Homo sapiens, Enrichr library Disease Perturbations from GEO

Study: GSE4587
Set type: genes differentially expressed in disease samples or models against controls
Resource: http://www.ncbi.nlm.nih.gov/geo/

Up-regulated or higher (342):
TXNDC5, APOC1, IGHG2, WARS1, SHISA2, CXCL8, HMGN1, DUSP6, GAGE12C, GPNMB, LUM, UGCG, MLPH, ANKRD28, PROS1, LOC100289026, TNFSF13B, RTRAF, MTPN, POMP, RPS7, H2BC12, SRP9, ATP5PF, LOC652493,
RAB5A, CCT2, SAT1, BTBD1, TMEM14A, MT-ND4, SPANXB1, STAT1, PAN3, AKR1B1, IMPA1, HLA-G, MLLT11, EID1, ARPC3, PSMB9, APOE, PPP1CC, XAGE1B, PLOD2, IGLV2-23, COPB1, BZW1, SF3B1, HLA-DRB5,
TGFBI, TMEM263, NEK7, IFI30, TMEM126A, PIR, TMSB10, LAPTM5, COL6A3, PLAT, CD59, PRNP, CRYZ, IGLV1-36, MXI1, BEX1, GPM6B, QPCT, HLA-J, COX6C, TM9SF2, COLEC12, TUBB2B, ERH, ITGAV,
CDK2AP1, TIMP1, DUSP4, PPA1, CYAT1, CDC50A, TUBA1A, HPGD, ARF4, LDHB, HLA-DMA, RAB1A, CALM2, SDCBP, CD14, CNN3, COL1A2, LOC100510649, CBX3, TBCA, H2AZ1, KRT6A, MRPL33, VAMP7, MIA,
IGFBP7, GBP1, RGS2, CLIC4, HMGB1, NOP58, IGK, RNASE1, CTSL, HSP90AA1, GBP3, HLA-DRA, OVOS2P, SPARCL1, MFSD1, MAGEA6, S100A7, VBP1, DYNC1I2, GJB2, SPTSSA, ARL6IP1, PSMB4, GTSF1, SEM1,
MRFAP1, RPL36A, ROBO1, RPL26, EIF2A, TCEAL9, IFI16, PTTG1IP, SH3BGRL, NACA, NMI, NBPF9, DCT, PDCD10, PTPRZ1, SRPX, GAGE8, MAGEA9B, IFI27, TMED10, GAGE12E, SOD1, VIM, DNAJA1, OSBPL9,
UBD, KRTAP19-1, GAGE3, SCRG1, FRMD6, AP3S1, MAGEA12, PDIA6, HIF1A, EIF3E, MALAT1, ATP5F1E, ZRANB2, PIGY, DCAF6, MMP1, BZW2, HHATL, HNRNPA1P10, SMIM15, OSTC, TYRP1, BST2, PON2, PSME2,
RASSF3, DEK, TPT1, PRAME, TRIB2, TMBIM4, PSMA4, PSME1, BIRC2, NAMPT, ARL6IP5, GGCT, C1QA, CCL2, PDP1, SUB1, TIMMDC1, FHL2, TMEM123, DDX5, MGP, BTN3A2, RPL36AL, EIF3H, EXOC1,
CIAO2A, MRPL3, ANKS1A, NARS1, HNRNPA2B1, LAP3, EPS8, PDGFC, TCN1, SELENOF, LXN, SRGN, MAGEA4, NNMT, APOD, AHR, RPL39, ITM2B, COXFA4, BEX3, HSP90AB1, SERPINA3, FN1, NAP1L1, HLA-DMB,
HSP90B1, SF3B6, MITF, CALU, LAMB1, RARS1, TRMT112, TMX1, ACTR3, UBA3, MMADHC, LOC100288985, CCN3, NBPF15, CD74, S100A8, RPL34, CTSB, MAGEA3, SPCS1, PSMC6, CTHRC1, HLA-B, NPTX2, SERPINE2,
SPP1, HAT1, HMGN3, AEBP1, SRP14, TRIM22, BCHE, SRP19, SGK1, RPL22L1, BMI1, MT-CO2, SNHG6, YWHAG, C1QC, TMEM230, SEMA3C, SNRPG, IGKV1OR2-108, CAP1, SNX10, PABPC3, CXCL10, ATP5MK, POSTN,
SEC61G, LYZ, NDRG1, HLA-F, CDH19, FABP5, PPT1, AP1S2, SLC20A1, CCNG1, RGS1, MT-ND3, UBL3, CD63, HLA-DRB1, TMA7, B2M, HEXB, TMSB4X, ASAH1, S100A4, TNFRSF21, MORF4L1, RAB13, PLP1,
HEY1, LDHA, EDNRB, TNS3, MT-ND2, UBA2, HLA-DPA1, HLA-C, HSPE1, CSRP2, UBE2E3, MIR21, OPN3, SLIRP, CHN1, LY96, SERPINB3, SERBP1, C1QB, LOC285628, NPM1, DYNLT3, SPANXC, GBE1, GAGE5,
PSMD14, CXCL9, NXT2, GAGE12I, SARAF, CCT8, TAX1BP1, SGCE, HLA-DQA1, PLS3, CEP170, GTF3C6, GNG10, TMEM167A, RPN2, ALDH1A3, PSMA6

Down-regulated or lower (258):
BSG, PERP, RPL32, APCDD1, AQP3, RPLP0, CFD, AHCY, PAM, LY6D, HMG20B, DSG1, UQCRC1, AHNAK2, DMKN, RPLP2, EEF1G, RPL35, LCE1B, RPS14, RPS6, DSP, PFN1, RNASEK, TUBB6,
GJA1, AVPI1, MT1X, CLIC1, KLF4, SCARA5, RTL8C, SERPINB5, GPI, CRIP1, GYPC, ALDH2, MYC, SLC3A2, CALML5, RAB25, CYBRD1, RPS9, KRT18, FAU, IL20RB, FGFBP1, RPL19, PDLIM1, RPS15,
ADIPOQ, IL24, COX8A, MT1H, MT1HL1, KLK5, ATP6V0D1, RPSA, PLP2, PTTG1, GPX1, SDC1, RPL36, CXCL12, GLTP, RPS2, SDC4, CLEC3B, AUP1, MKNK2, CYC1, RPL7A, RPL4, RPL12, VPS51,
CTSK, KRT15, CUTA, UBC, NDUFA13, VAT1, RPL8, DDB1, EEF2K, RPS16, IRX3, KRTDAP, SPINK5, ATP6V0B, CDIPT, RPS18, UBE2S, DCN, RPS5, KRT1, FLG, CSTA, TALDO1, MFSD12, GSTO1,
CYB561A3, SFN, ATOX1, FOS, DHCR24, CAPG, PSMD8, S100A11, CCL27, ACSL1, FABP4, APOLD1, CYB5R3, ASPRV1, MUCL1, LGALS7B, CCND1, HOPX, MIF, ETHE1, CDH3, RPS3, KRT5, CLDN1, TMBIM1,
GATA3, SLC1A4, PLOD3, RPLP0P6, RPS11, CAPN3, SCGB2A2, FOSB, FHL1, RPS19, SBSN, LORICRIN, GPR143, DSC1, RPL13A, ATF4, CCDC80, LCE2B, MZT2A, CXCL14, COX4I1, RTN4, TXNIP, TMEM45A, S100A10,
EGR1, TUBA4A, PIP, VDAC2, TUBB3, KRT17, MSMO1, SCD, PPL, CHCHD2, TRIM28, CD99, RPL3, RPL13, MT1E, CD81, SCGB1D2, RABAC1, SERPINB2, KRT2, RPL18AP3, TACSTD2, WFDC1, RPLP1, DCD,
CUEDC2, QARS, RPS26, NXN, TAX1BP3, CSNK2B, FBL, LCE3D, MTCH1, S100A2, GPX4, JUP, ZFP36, RPS14P3, SELENOW, NOP53, ADIRF, RAB32, HSPB1, ALDOA, RPL13AP6, SLC16A6, RPL35A, KRT10, PCBP1,
EMP3, ATP6V0C, TMEM147, LYPD3, RPL28, MXRA5, TUBB, S100A14, RPL18, SERPINA12, EIF3F, NOP10, SLPI, OCA2, ACTG1, MFAP5, TUBB4B, MRPS24, IER2, ATP6V1F, SH3BGRL3, RPL29, ANXA8, SNRPB, ATP5F1B,
UQCRFS1, CNFN, NHP2, DUSP1, SLC25A6, FGFR3, DSC3, GSTP1, FLG2, TSPO, EEF2, SLC25A3, DEGS1, ANXA6, KRT14, BCAP31, KRT77, CAPNS1, PKM, PHB2, HLA-DQB2, CST6, RACK1, ECM1, TUFT1,
C19orf33, MDH2, EIF1, IMPA2, TRIM29, EIF3CL, SLC7A5, CRCT1
